# Cbd-Treated Sk-N-Be Time Point GSE151512 1

Organism: Homo sapiens
Source: Enrichr library RNAseq Automatic GEO Signatures Human
Set type: genes differentially expressed between conditions of a GEO RNA-seq study

Up-regulated or higher (250):
ZCCHC4 PTGER3 PTPRE PNPT1 IFT57 PEA15 NADK ASNS BLTP3A LPIN2 ZNF442 NEK3 IDH3A SNX5 DDR2 ME1 MSX2 FAM167A TMEM192 PLK2 CCDC71L FAM219B AK3 GPR3 AMFR
INSYN1 FAM169A MRAP2 PRMT3 DAP3 HMGCS1 ABCD2 JDP2 PI15 ESRRG ZFAND3 ZC3H14 CPEB2 ULBP1 CHPT1 MIA2 TMEM158 PUM3 ESD ZFP1 RNF138 GARS1 CMTM7 DUSP6 YARS1
TUBE1 DDX21 PSEN2 NR1D2 CLDN12 TRIM16 KYAT3 CTDSPL EIF5A2 LONRF1 ENOPH1 AIFM2 FRMD3 SESN2 CERS2 SLC35F2 EIF1 CLIP4 PER2 GRHL1 SMIM30 PPP1R16B POLR1H SALL4 GNL2
SQLE INSIG1 SPICE1 RHEBL1 RRP7BP PSAT1 ZNF584 TGFBI FTH1 ZNF792 DUS4L MVD DDX50 MTHFD1L SLC48A1 CRY1 GTF3C3 PCDH1 FAM76A MAP3K1 PTGIR STRA6 HMOX1 OTULINL RET
MT1E VGF CNIH1 NQO1 TMEM231 L3HYPDH CARS1 HDHD2 NADK2 GCLC ME2 ANO10 EBP MINDY3 SLC1A5 CTH NFXL1 TMEM38B MVK XPOT TLCD5 ELOVL4 GPCPD1 CHAC1 RTCA
ANXA7 PTGER2 NAPB TMEM147 WDR35 IVNS1ABP ZNF354A ADM2 TMEM45B C1orf21 PRDM5 BEND6 MISO1 ARRDC3 TARS1 UNC5B OSBPL3 UPP1 FARSB SLC6A9 SGK1 SETD6 MARCHF11 MAP1A MYCN
STAMBPL1 ETV5 NDFIP2 GCLM ALDH1L2 FHL2 LPAR3 MT1G AARS1 TDRKH EDEM1 MB21D2 NOC3L CYP51A1 SPRY4 UNC5C ZNF18 DPH6 KCMF1 PHGDH DOK6 HMGCR ETFRF1 PDIA5 OSGIN2
ATF4 TRIM16L NMD3 PIP4P2 IAH1 MT1F PER3 MSMO1 PPFIBP2 MAFF CEBPB LACTB2 PLK3 TMEM97 SLC3A2 EGR1 PCDH18 IRS2 SLC25A40 MAN1A1 OSTC ACVR1 RSL24D1 DNAJA2 CCDC33
PPM1E MTHFD2 EIF2S2 SLC7A11 MT1H TRMT11 TNKS2 DDX55 RHBDD2 PCK2 JADE2 HERPUD1 DNAJB9 ETV4 HSF2 CLCN3 FERMT2 SQSTM1 TSC22D3 CEBPG TEX19 TMEM242 FBXO7 SLC7A5 ATP6V0A1
CCDC74B TXNRD1 EPRS1 IARS1 NAA25 LRP8 SPRY2 OSGIN1 EIF2D IBTK NIT2 THADA MT2A SLC7A1 UNKL SLC35G2 HES1 SARS1 TRAM1 ASNSP1 SLC30A1 RIOX2 TNFRSF10B RWDD2B ELK3

Down-regulated or lower (250):
MTATP6P1, NUCB1, MGAT5B, ITGA8, TP53INP1, TRO, BLMH, INSM2, MKI67, ZCCHC14, TP53INP2, BRME1, PLEKHA8P1, FRMPD1, OS9, PTPRK, CTXN2, PLK1, FMNL3, ALKBH5, HK3, SBK1, DMPK, RALGDS, COL4A2,
TNFAIP1, SBF1, SNX15, PKIA, KCNMA1, LDB1, DPYSL5, SNX29, HYAL3, GPI, CNTROB, PPP1R10, TNNT2, ATP13A2, B4GAT1, MTFP1, AC008522.1, SNN, CTNND1, GRIA4, ANGPTL2, ATP1B1, MEIS1, PKM, ADAMTSL2,
BCR, MPP2, MEGF8, TRPV1, TXNIP, NFKBIA, RBM4B, FRZB, C20orf204, CHGB, FNTB, NEUROD1, NLGN4X, RNF103, ADCYAP1R1, SLC6A5, OTUD5, HACL2, GGCX, SRGAP1, ZBED8, KIDINS220, PBX2, KIF3C, INSM1,
MIR1915HG, KANSL3, SEMA6A, INTS3, PCF11, CCDC85C, EGLN1, BNC2, GNL1, NXPH1, ATCAY, RBPJ, GYS1, MAGED4B, PPP1R3B, FOSL2, INTS6L, GRM8, JAM2, DCHS1, PIK3R1, CALM1, CHGA, ZNF503, PLEKHG4B,
POFUT4, NOVA1, CATSPERE, GRN, BCL9, TRERF1, MAGI1, ADAMTS4, ABR, NUMA1, WIPF2, LRRC66, CHODL, NR2F1, SMG6, OLFM3, TRIB1, ABCD1, ERVMER34-1, SEPTIN3, TYRP1, PEAR1, MOGS, CNTN2, NEURL1B,
HIVEP2, COL4A1, RGMB, ATP10D, ADM, FBXO10, FGF10, MYO9B, ESYT1, ATP13A1, CYTH1, NARF, SAP130, SUPT20HL2, MTUS1, PKDCC, PCDHB9, ALK, FLOT2, PLBD2, EPHA7, RGS4, ANKRD6, CSNK1G1, EPAS1,
EML1, SLC2A1, DGKK, COL3A1, NEDD9, MUC1, DOC2B, CABP7, SIX3, PNPLA6, ZNF687, QRICH2, MEIS2, DIPK2A, SYT11, SLC18A1, GAB1, INTS9, P2RY11, ZMIZ2, ADAMTS9, FLRT3, PLOD2, AQP1, KANK4,
NRP2, ANO8, FAM53C, PRICKLE1, ZC3H12C, ENC1, ABCA12, DBH, SEMA5A, ALAD, KMT2E, C14orf132, RP13-104F24.3, LMAN2L, FLNA, MYH9, KCNH5, RSPO1, SEMA3A, PLA2G15, MT-CO3, SUFU, PXDNL, DPT, CDH18,
TMEM164, MAML3, CA12, GANAB, ANKDD1B, CEP68, NEUROG2, MT-ATP6, ANGPT1, CELSR3, SOX4, RAB27B, TM4SF4, TFRC, LRCH3, PRKX, HIF1AN, TRIB2, ALAS1, LGALS3BP, EYA1, ZMYND8, DPYSL2, RHOB, DOK3,
BTRC, PDLIM3, GLCCI1, NUTM2D, ABHD16A, STC1, SCAMP5, LBH, GLB1, TMEM132A, FBLN1, ZBTB4, ZFTA, SV2C, DUSP16, MYH15, PLPPR1, PCP4, TTYH3, SORBS2, FREM1, DACH1, DGCR2, BRD2, EFNB2

Study: GSE151512
